Organism: Homo sapiens
Source: Enrichr library LINCS L1000 Chem Pert
Set type: genes differentially expressed after treatment with a drug or compound
Resource: https://clue.io/

Up-regulated or higher (74):
- AAGAB (alpha and gamma adaptin binding protein)
- ABI2 (abl interactor 2)
- ACD (ACD shelterin complex subunit and telomerase recruitment factor)
- AOX1 (aldehyde oxidase 1)
- ASB4 (ankyrin repeat and SOCS box containing 4)
- ATOSB (atos homolog B)
- ATP1B1 (ATPase Na+/K+ transporting subunit beta 1)
- ATXN10 (ataxin 10)
- BTF3P11 (basic transcription factor 3 pseudogene 11)
- BZW1 (basic leucine zipper and W2 domains 1)
- C2CD5 (C2 calcium dependent domain containing 5)
- CCDC106 (coiled-coil domain containing 106)
- CCDC86 (coiled-coil domain containing 86)
- CEP76 (centrosomal protein 76)
- CHAC1 (ChaC glutathione specific gamma-glutamylcyclotransferase 1)
- CLIP1 (CAP-Gly domain containing linker protein 1)
- CPD (carboxypeptidase D)
- DKFZP434A062 (uncharacterized LOC26102)
- DLEC1 (DLEC1 cilia and flagella associated protein)
- DNM1L (dynamin 1L)
- DNMT1 (DNA methyltransferase 1)
- DPF2 (double PHD fingers 2)
- DST (dystonin)
- ETS1 (ETS proto-oncogene 1, transcription factor)
- FERMT2 (FERM domain containing kindlin 2)
- FSD1 (fibronectin type III and SPRY domain containing 1)
- GAPDH (glyceraldehyde-3-phosphate dehydrogenase)
- HUNK (hormonally up-regulated Neu-associated kinase)
- HUS1 (HUS1 checkpoint clamp component)
- IKZF1 (IKAROS family zinc finger 1)
- IL16 (interleukin 16)
- ITFG2 (integrin alpha FG-GAP repeat containing 2)
- ITPR1 (inositol 1,4,5-trisphosphate receptor type 1)
- JAG2 (jagged canonical Notch ligand 2)
- JPT2 (Jupiter microtubule associated homolog 2)
- KDELR2 (KDEL endoplasmic reticulum protein retention receptor 2)
- KDM4A (lysine demethylase 4A)
- KIF17 (kinesin family member 17)
- KLHL27 (kelch like family member 27)
- LDAH (lipid droplet associated hydrolase)
- LOX (lysyl oxidase)
- MAP2K2 (mitogen-activated protein kinase kinase 2)
- MARS1 (methionyl-tRNA synthetase 1)
- MBNL1 (muscleblind like splicing regulator 1)
- MCTP1 (multiple C2 and transmembrane domain containing 1)
- MEIS3P1 (Meis homeobox 3 pseudogene 1)
- MLEC (malectin)
- MTMR7 (myotubularin related protein 7)
- NBR1 (NBR1 autophagy cargo receptor)
- NCR3 (natural cytotoxicity triggering receptor 3)
- NFYA (nuclear transcription factor Y subunit alpha)
- NPHP4 (nephrocystin 4)
- NR4A3 (nuclear receptor subfamily 4 group A member 3)
- NRXN2 (neurexin 2)
- OLFM1 (olfactomedin 1)
- PATJ (PATJ crumbs cell polarity complex component)
- PGAM1 (phosphoglycerate mutase 1)
- PIGF (phosphatidylinositol glycan anchor biosynthesis class F)
- PRKCI (protein kinase C iota)
- PROM1 (prominin 1)
- PTMA (prothymosin alpha)
- PTPRC (protein tyrosine phosphatase receptor type C)
- RELB (RELB proto-oncogene, NF-kB subunit)
- SFRP1 (secreted frizzled related protein 1)
- SHTN1 (shootin 1)
- SYTL2 (synaptotagmin like 2)
- TAPBPL (TAP binding protein like)
- TBC1D1 (TBC1 domain family member 1)
- WNT7A (Wnt family member 7A)
- WSB2 (WD repeat and SOCS box containing 2)
- YME1L1 (YME1 like 1 ATPase)
- ZWINT (ZW10 interacting kinetochore protein)
- ZXDB (zinc finger X-linked duplicated B)
- ZXDC (ZXD family zinc finger C)

Down-regulated or lower (77):
- ABCC8 (ATP binding cassette subfamily C member 8)
- ACTB (actin beta)
- ACTL8 (actin like 8)
- ACYP2 (acylphosphatase 2)
- ADAM17 (ADAM metallopeptidase domain 17)
- ADGRB1 (adhesion G protein-coupled receptor B1)
- ADM (adrenomedullin)
- AGPAT4 (1-acylglycerol-3-phosphate O-acyltransferase 4)
- AKAP13 (A-kinase anchoring protein 13)
- ALMS1 (ALMS1 centrosome and basal body associated protein)
- AMZ2 (archaelysin family metallopeptidase 2)
- ANGPTL2 (angiopoietin like 2)
- AQP7 (aquaporin 7)
- ARFRP1 (ARF related protein 1)
- ARMC8 (armadillo repeat containing 8)
- ARPC4 (actin related protein 2/3 complex subunit 4)
- ASAP3 (ArfGAP with SH3 domain, ankyrin repeat and PH domain 3)
- ASB1 (ankyrin repeat and SOCS box containing 1)
- ASMT (acetylserotonin O-methyltransferase)
- ATF4 (activating transcription factor 4)
- ATP6V1C1 (ATPase H+ transporting V1 subunit C1)
- ATXN7L1 (ataxin 7 like 1)
- BABAM2 (BRISC and BRCA1 A complex member 2)
- BAHD1 (bromo adjacent homology domain containing 1)
- BLK (BLK proto-oncogene, Src family tyrosine kinase)
- BLOC1S1 (biogenesis of lysosomal organelles complex 1 subunit 1)
- BTC (betacellulin)
- CA5BP1 (carbonic anhydrase 5B pseudogene 1)
- CACNB1 (calcium voltage-gated channel auxiliary subunit beta 1)
- CASP10 (caspase 10)
- CCT8L2 (chaperonin containing TCP1 subunit 8 like 2)
- CCZ1 (CCZ1 vacuolar protein trafficking and biogenesis associated)
- CD33 (CD33 molecule)
- CD55 (CD55 molecule (Cromer blood group))
- CDC42EP4 (CDC42 effector protein 4)
- CDKN2A (cyclin dependent kinase inhibitor 2A)
- CDT1 (chromatin licensing and DNA replication factor 1)
- CHRNB1 (cholinergic receptor nicotinic beta 1 subunit)
- CIB2 (calcium and integrin binding family member 2)
- COL8A1 (collagen type VIII alpha 1 chain)
- CPNE6 (copine 6)
- CPS1-IT1 (CPS1 intronic transcript 1)
- CUL9 (cullin 9)
- DAXX (death domain associated protein)
- DEXI (Dexi homolog)
- DHRS2 (dehydrogenase/reductase 2)
- DHX29 (DExH-box helicase 29)
- DOK4 (docking protein 4)
- DPYD (dihydropyrimidine dehydrogenase)
- DSCR4 (Down syndrome critical region 4)
- DYNC2LI1 (dynein cytoplasmic 2 light intermediate chain 1)
- EGFR (epidermal growth factor receptor)
- FBRS (fibrosin)
- FOXG1 (forkhead box G1)
- GNG11 (G protein subunit gamma 11)
- H1-1 (H1.1 linker histone, cluster member)
- HEATR1 (HEAT repeat containing 1)
- HHEX (hematopoietically expressed homeobox)
- JMJD6 (jumonji domain containing 6, arginine demethylase and lysine hydroxylase)
- LYRM1 (LYR motif containing 1)
- MELK (maternal embryonic leucine zipper kinase)
- MLLT11 (MLLT11 transcription factor 7 cofactor)
- MYL9 (myosin light chain 9)
- OXCT1 (3-oxoacid CoA-transferase 1)
- PRKAR1B (protein kinase cAMP-dependent type I regulatory subunit beta)
- PSMC6 (proteasome 26S subunit, ATPase 6)
- PSME2 (proteasome activator subunit 2)
- PVRIG (PVR related immunoglobulin domain containing)
- RAB11FIP2 (RAB11 family interacting protein 2)
- RASGRF1 (Ras protein specific guanine nucleotide releasing factor 1)
- TFDP1 (transcription factor Dp-1)
- ZNF783 (zinc finger protein 783)
- ZNF787 (zinc finger protein 787)
- ZNF79 (zinc finger protein 79)
- ZNHIT2 (zinc finger HIT-type containing 2)
- ZNHIT3 (zinc finger HIT-type containing 3)
- ZNHIT6 (zinc finger HIT-type containing 6)

Gene set: CPC006 HCC15 6H-4-demethoxydaunorubicin hydrochloride (65)-0.08
